Bestatin (hydrochloride)_Hs 766T
Homo sapiens, Harmonizome dataset Tahoe Therapeutics Tahoe 100M Perturbation Atlas

Bestatin (hydrochloride) perturbation in Hs 766T cell line (Tahoe Therapeutics)

Set type: drug perturbation
Association: gene-drug perturbation associations by differential expression of gene following drug perturbation
Measurement: gene expression by RNA-seq

Increased expression (100):
RAI14 ABI3BP PDLIM5 NRIP1 NAV2 RNF217 GRB10 HERC4 SLC35F3 ZCCHC7 IARS1 SPIRE1 LMO7 ZC3H12C MBOAT2 CNTNAP3 RPS6KC1 ADAMTS16 ABLIM3 PPARG RABGAP1L LRRC49 ANKIB1 ADAM19 ST3GAL6
ABTB2 PELI2 RAD51B UGGT2 BMAL2 PPIP5K2 PYGL EFNA5 TNS3 COL5A1 ITGB8 NTSR1 EFCAB13 BBS9 SCFD2 STXBP5 FUT8 SLC35A3 FAM107B CELSR1 IRAK2 RBBP8 CAMK1D ARHGEF3 EHBP1
ARHGEF4 EXOC4 GRIA1 PRKAG2 CDR2 AGO2 DENND1A DNHD1 ALG13 TMEM117 IL33 PLXNA3 OSBP2 KIAA1671 CLASP2 NEMP2 CCM2 ANO1 SEC23IP NHLRC3 MROH1 RHBDD1 PTPRG MTHFD1L FRMD4A
APBB2 PCF11 VEGFA ARHGAP21 BACE2 ERICH1 CPEB4 KRABD4 SMOX ATG10 BTBD10 KCNMA1 INPP1 TVP23C-CDRT4 ZNF621 ANKRD36 GALK2 ANTXR2 RNF38 NEBL EEPD1 DHFR CFAP44 THSD4 KPNA4

Decreased expression (100):
GAPDH, ENO1, B2M, TMSB10, FLNB, TIMP3, PTMA, MT2A, LDHA, AHNAK, CD55, PGK1, UBC, KRT17, HSP90B1, CLU, APLP2, S100A10, NDRG1, TMSB4X, LMNA, TPT1, ITGA6, RPS21, POTEF,
IFITM3, RPS8, EMP1, MYOF, RPS27A, RPLP2, HSPA5, NAMPT, ANXA2, RPS3, CD44, STC1, IFITM1, RPS6, MYH9, CAV1, PKM, HSP90AB1, GNAS, ATP1B1, LOC112694756, ARL6IP1, ASPH, YWHAB, RPLP1,
HLA-B, RPL23, RPS19, S100A6, RPL11, EZR, CANX, RPS13, NUCKS1, CALR, NAP1L1, PRRC2C, H1-0, RPS12, ANXA1, SERINC3, RPL12, RPL37, YBX3, IFI6, MARCKS, ACTN4, SAMD9, S100A9, TXNIP,
EEF2, SH3BGRL3, KTN1, HNRNPA2B1, RPS24, RPL8, RPS25, NPM1, MBNL1, CALU, RPL37A, HLA-E, ITGA2, RPL19, PLAT, TM4SF1, TOP2A, RACK1, CAP1, TOP1, IFI27, YBX1, GPRC5A, KRT14, RPL7A
